# Sulfatinib_SNU-1

Organism: Homo sapiens
Source: Harmonizome dataset Tahoe Therapeutics Tahoe 100M Perturbation Atlas
Set type: drug perturbation
Association: gene-drug perturbation associations by differential expression of gene following drug perturbation
Measurement: gene expression by RNA-seq

Sulfatinib perturbation in SNU-1 cell line (Tahoe Therapeutics)

Increased expression (100):
PDE4B, VCL, HSPA5, INPP4B, B3GALT1, CPED1, PDGFC, ENOX1, AHNAK, LPP, CRIM1, HSP90AB1, RBMS3, ZEB1, NFAT5, PPP3CA, SSBP2, NBEA, IMMP2L, SCD, EVI5, SAMD4A, ECT2, HSP90B1, SOX6,
NPM1, GOLGA4, PICALM, FLNB, DSCAM, DLG1, CD47, EFNA5, PLXNA1, ROCK1, PRELID2, PARD3, PUM2, HDLBP, CNOT6L, TGFBR3, TMSB4X, ZNF292, CACNB4, PTK2, RTN4, RBM39, GNPDA1, ELOVL5, DHX15,
TJP1, NFIA, SBF2, CCNL1, TTC3, SYNCRIP, CDC73, EEF1A1, NBAS, PGK1, TXNIP, HDAC9, CALR, ADAM10, EPS8, WDR43, RBM25, PTBP2, PYGB, QKI, KDM3A, ZFC3H1, FOXP1, RPL4, LOXL3,
PNISR, JMJD1C, SET, SRRM2, UBR5, CNOT1, CAMKMT, MTHFD1L, RBPJ, PPP1R9A, MTHFD2, MDM2, AHI1, RPL13A, TMEM263, ASXL1, ERO1A, YBX1, NT5C2, TRA2A, DPYD, EIF4B, OGA, HSPD1, COG5

Decreased expression (100):
- GAPDH (glyceraldehyde-3-phosphate dehydrogenase)
- TPT1 (tumor protein, translationally-controlled 1)
- CCND1 (cyclin D1)
- BMP10 (bone morphogenetic protein 10)
- PKM (pyruvate kinase M1/2)
- RPS2 (ribosomal protein S2)
- MKI67 (marker of proliferation Ki-67)
- ARL4C (ARF like GTPase 4C)
- RPS6 (ribosomal protein S6)
- RPLP1 (ribosomal protein lateral stalk subunit P1)
- CENPF (centromere protein F)
- SPRY1 (sprouty RTK signaling antagonist 1)
- ACTG1 (actin gamma 1)
- NUCKS1 (nuclear casein kinase and cyclin dependent kinase substrate 1)
- S100A10 (S100 calcium binding protein A10)
- RPL35A (ribosomal protein L35a)
- RPL7A (ribosomal protein L7a)
- LOC102724023 (glutamine amidotransferase class 1 domain containing 3B)
- RPS8 (ribosomal protein S8)
- HJURP (Holliday junction recognition protein)
- RPL26 (ribosomal protein L26)
- RPS13 (ribosomal protein S13)
- RPL31 (ribosomal protein L31)
- IRF2BP2 (interferon regulatory factor 2 binding protein 2)
- RPL38 (ribosomal protein L38)
- IFI16 (interferon gamma inducible protein 16)
- RPL36 (ribosomal protein L36)
- RPS25 (ribosomal protein S25)
- ASPM (assembly factor for spindle microtubules)
- ERC2 (ELKS/RAB6-interacting/CAST family member 2)
- USP34 (ubiquitin specific peptidase 34)
- TASOR2 (transcription activation suppressor family member 2)
- FTL (ferritin light chain)
- RPS5 (ribosomal protein S5)
- MAP1LC3B (microtubule associated protein 1 light chain 3 beta)
- DUSP6 (dual specificity phosphatase 6)
- SMC4 (structural maintenance of chromosomes 4)
- NIPBL (NIPBL cohesin loading factor)
- TUBB4B (tubulin beta 4B class IVb)
- RPL36A (ribosomal protein L36a)
- RPL9 (ribosomal protein L9)
- PDE4D (phosphodiesterase 4D)
- MT2A (metallothionein 2A)
- POTEF (POTE ankyrin domain family member F)
- UBC (ubiquitin C)
- RPL27A (ribosomal protein L27a)
- RPLP2 (ribosomal protein lateral stalk subunit P2)
- S100A6 (S100 calcium binding protein A6)
- MPP2 (MAGUK p55 scaffold protein 2)
- NAV2 (neuron navigator 2)
- S100A11 (S100 calcium binding protein A11)
- B2M (beta-2-microglobulin)
- TOP2A (DNA topoisomerase II alpha)
- SPRY4 (sprouty RTK signaling antagonist 4)
- TUBA1B (tubulin alpha 1b)
- RPS12 (ribosomal protein S12)
- RPL12 (ribosomal protein L12)
- RPS23 (ribosomal protein S23)
- RPL17-C18orf32 (RPL17-C18orf32 readthrough)
- FAM162A (family with sequence similarity 162 member A)
- MACROD2 (mono-ADP ribosylhydrolase 2)
- RPL7 (ribosomal protein L7)
- GNB1 (G protein subunit beta 1)
- TAOK1 (TAO kinase 1)
- RPS10 (ribosomal protein S10)
- TAF1D (TATA-box binding protein associated factor, RNA polymerase I subunit D)
- RPS24 (ribosomal protein S24)
- RPS16 (ribosomal protein S16)
- SCLT1 (sodium channel and clathrin linker 1)
- FN1 (fibronectin 1)
- ASTN2 (astrotactin 2)
- S100A9 (S100 calcium binding protein A9)
- NFE2L2 (NFE2 like bZIP transcription factor 2)
- HMGA1 (high mobility group AT-hook 1)
- RPL34 (ribosomal protein L34)
- HSPB1 (heat shock protein family B (small) member 1)
- RBM3 (RNA binding motif protein 3)
- RRM2 (ribonucleotide reductase regulatory subunit M2)
- VDAC1 (voltage dependent anion channel 1)
- CENPE (centromere protein E)
- HSP90AA1 (heat shock protein 90 alpha family class A member 1)
- RPS27 (ribosomal protein S27)
- ALDH3A2 (aldehyde dehydrogenase 3 family member A2)
- KIF18B (kinesin family member 18B)
- CALM1 (calmodulin 1)
- TAF15 (TATA-box binding protein associated factor 15)
- CREBBP (CREB binding lysine acetyltransferase)
- RPS15 (ribosomal protein S15)
- RPS17 (ribosomal protein S17)
- RPL37 (ribosomal protein L37)
- HSPA8 (heat shock protein family A (Hsp70) member 8)
- RPL21 (ribosomal protein L21)
- PFN1 (profilin 1)
- ZBTB10 (zinc finger and BTB domain containing 10)
- DEK (DEK proto-oncogene)
- VTI1A (vesicle transport through interaction with t-SNAREs 1A)
- RPL8 (ribosomal protein L8)
- DARS1 (aspartyl-tRNA synthetase 1)
- CCNI (cyclin I)
- RPL27 (ribosomal protein L27)
